Organism: Homo sapiens
Source: Enrichr library LINCS L1000 Chem Pert
Set type: genes differentially expressed after treatment with a drug or compound
Resource: https://clue.io/

Up-regulated or higher (76):
- DYNC1LI1 (dynein cytoplasmic 1 light intermediate chain 1)
- ABCC3 (ATP binding cassette subfamily C member 3)
- HBB (hemoglobin subunit beta)
- CACFD1 (calcium channel flower domain containing 1)
- DPYSL4 (dihydropyrimidinase like 4)
- MELK (maternal embryonic leucine zipper kinase)
- METTL4 (methyltransferase 4, N6-adenosine)
- CD40 (CD40 molecule)
- PTK2B (protein tyrosine kinase 2 beta)
- ALDOB (aldolase, fructose-bisphosphate B)
- OLFML2B (olfactomedin like 2B)
- CWC25 (CWC25 spliceosome associated protein)
- NMT1 (N-myristoyltransferase 1)
- SH3BP5 (SH3 domain binding protein 5)
- CASKIN2 (CASK interacting protein 2)
- ELK4 (ETS transcription factor ELK4)
- CDHR1 (cadherin related family member 1)
- TMEM258 (transmembrane protein 258)
- LOXL1 (lysyl oxidase like 1)
- GH1 (growth hormone 1)
- ANKRD12 (ankyrin repeat domain 12)
- CRBN (cereblon)
- DICER1 (dicer 1, ribonuclease III)
- CPS1 (carbamoyl-phosphate synthase 1)
- IGHM (immunoglobulin heavy constant mu)
- KCND3 (potassium voltage-gated channel subfamily D member 3)
- AKAP9 (A-kinase anchoring protein 9)
- CRIM1 (cysteine rich transmembrane BMP regulator 1)
- ABCA1 (ATP binding cassette subfamily A member 1)
- ARHGAP33 (Rho GTPase activating protein 33)
- DTL (denticleless E3 ubiquitin protein ligase adapter)
- ARHGAP32 (Rho GTPase activating protein 32)
- CCKAR (cholecystokinin A receptor)
- APBB2 (amyloid beta precursor protein binding family B member 2)
- USP14 (ubiquitin specific peptidase 14)
- AMZ2 (archaelysin family metallopeptidase 2)
- AKT3 (AKT serine/threonine kinase 3)
- B3GALT1 (beta-1,3-galactosyltransferase 1)
- GORASP2 (golgi reassembly stacking protein 2)
- LYRM1 (LYR motif containing 1)
- ERLIN1 (ER lipid raft associated 1)
- TNK2 (tyrosine kinase non receptor 2)
- RPAP1 (RNA polymerase II associated protein 1)
- ABAT (4-aminobutyrate aminotransferase)
- ELOC (elongin C)
- FGFR2 (fibroblast growth factor receptor 2)
- GRN (granulin precursor)
- MISP (mitotic spindle positioning)
- SYNGR3 (synaptogyrin 3)
- CREB1 (cAMP responsive element binding protein 1)
- HSPH1 (heat shock protein family H (Hsp110) member 1)
- KANSL1L (KAT8 regulatory NSL complex subunit 1 like)
- CLN3 (CLN3 lysosomal/endosomal transmembrane protein, battenin)
- ATP2B1 (ATPase plasma membrane Ca2+ transporting 1)
- EP300 (EP300 lysine acetyltransferase)
- BNC2 (basonuclin zinc finger protein 2)
- ADRB3 (adrenoceptor beta 3)
- ADAM10 (ADAM metallopeptidase domain 10)
- AIMP2 (aminoacyl tRNA synthetase complex interacting multifunctional protein 2)
- ARHGAP25 (Rho GTPase activating protein 25)
- MBNL2 (muscleblind like splicing regulator 2)
- LOC100170939
- ERAP1 (endoplasmic reticulum aminopeptidase 1)
- ASAP3 (ArfGAP with SH3 domain, ankyrin repeat and PH domain 3)
- CD81 (CD81 molecule)
- GATA3 (GATA binding protein 3)
- INHBE (inhibin subunit beta E)
- PROS1 (protein S)
- EIF5A (eukaryotic translation initiation factor 5A)
- ERGIC3 (ERGIC and golgi 3)
- DDX31 (DEAD-box helicase 31)
- COX7A2 (cytochrome c oxidase subunit 7A2)
- COX7B (cytochrome c oxidase subunit 7B)
- DSP (desmoplakin)
- NOC2L (NOC2 like nucleolar associated transcriptional repressor)
- AHNAK (AHNAK nucleoprotein)

Down-regulated or lower (36):
- IDUA (alpha-L-iduronidase)
- GAPDH (glyceraldehyde-3-phosphate dehydrogenase)
- RAP2A (RAP2A, member of RAS oncogene family)
- GRIK1 (glutamate ionotropic receptor kainate type subunit 1)
- LDLRAP1 (low density lipoprotein receptor adaptor protein 1)
- B3GNT1
- HNF4A (hepatocyte nuclear factor 4 alpha)
- HNRNPDL (heterogeneous nuclear ribonucleoprotein D like)
- HNRNPH2 (heterogeneous nuclear ribonucleoprotein H2)
- LARP1 (La ribonucleoprotein 1, translational regulator)
- PMVK (phosphomevalonate kinase)
- COX7C (cytochrome c oxidase subunit 7C)
- CLPTM1 (CLPTM1 regulator of GABA type A receptor forward trafficking)
- CGREF1 (cell growth regulator with EF-hand domain 1)
- OTUB1 (OTU deubiquitinase, ubiquitin aldehyde binding 1)
- EXOC2 (exocyst complex component 2)
- KAZALD1 (Kazal type serine peptidase inhibitor domain 1)
- DPT (dermatopontin)
- HUS1 (HUS1 checkpoint clamp component)
- ITPKA (inositol-trisphosphate 3-kinase A)
- FZD9 (frizzled class receptor 9)
- ATXN2L (ataxin 2 like)
- COL4A3 (collagen type IV alpha 3 chain)
- NUDT7 (nudix hydrolase 7)
- CENPC (centromere protein C)
- CAPNS1 (calpain small subunit 1)
- CPSF7 (cleavage and polyadenylation specific factor 7)
- FOXG1 (forkhead box G1)
- DNASE2 (deoxyribonuclease 2, lysosomal)
- CTNNAL1 (catenin alpha like 1)
- PTPRC (protein tyrosine phosphatase receptor type C)
- H2BC8 (H2B clustered histone 8)
- AKAP13 (A-kinase anchoring protein 13)
- ENTREP3 (endosomal transmembrane epsin interactor 3)
- PTPN21 (protein tyrosine phosphatase non-receptor type 21)
- DENR (density regulated re-initiation and release factor)

Gene set: CPC009 MCF7 6H-BRD-K01834163-10.0
